CPC006 AGS 6H-ro 28-1675 ?-160.0
Homo sapiens, Enrichr library LINCS L1000 Chem Pert

Set type: genes differentially expressed after treatment with a drug or compound
Resource: https://clue.io/

Up-regulated or higher (140):
C5, CDR1, LSM14A, PAX4, ZNF821, MLEC, WNT7A, ETV2, CLCNKB, C2CD5, PTPRF, FSHB, ANP32A, CAB39, CDHR1, PRAMEF11, TICAM1, XK, HTR3A, IGHM, LDLRAP1, CDC42EP4, DNMT3A, ITGB1BP1, TANK,
ATP6V0C, TCF3, TAOK2, WASHC4, ABCC5, EAF2, COPS7B, SLC27A3, SIRT3, ASS1, RASL10A, DTNA, CD4, ASPN, EPS8, DYNC2LI1, WSB2, PNLIPRP2, COQ8A, SRCAP, AAK1, MSX1, KIF5C, ALDH1L1, IGF1R,
FZD9, ADD3, SYNRG, KCNJ5, INTS9, BIRC5, ASMTL, NR2F6, ZNF365, NPEPL1, GNAO1, ERLIN1, TJAP1, PLCE1, ASRGL1, COL4A3, KIF18B, GRID2, AAMDC, EMX1, GAR1, CBLL1, CD80, CREBBP, ABCC8,
CEP76, ZNF83, MARS1, TCP11L1, ADCY2, DYRK2, CMAS, GINS3, CRYGC, APOBEC3G, EXT1, GTSE1, CPD, CRIPT, PTMA, ATXN1, UNC93B1, RARB, CAPN10, NPBWR2, PRPH, ATP9A, FOXF1, DRD2, WASHC3,
ADA, ADGRE5, NPRL3, CD3G, CRY2, ABI2, CNOT6, CTSL, CAPRIN1, KCNK5, DCAF10, ADH5, REEP4, NRP2, FBXO9, IMPG1, DEFB1, HNRNPH2, ARID4B, CRYGB, LMO4, HS2ST1, ST3GAL6, L1CAM, PPARG,
EDA, DSE, NPM1, ARG2, PMP22, ANKRD12, PKP3, CALY, DOCK6, ALG12, PKLR, CCL25, PDE4DIP, AKAP13, DYRK1B

Down-regulated or lower (54):
- ABCF1 (ATP binding cassette subfamily F member 1)
- ABHD2 (abhydrolase domain containing 2, acylglycerol lipase)
- ACAA1 (acetyl-CoA acyltransferase 1)
- ACSBG1 (acyl-CoA synthetase bubblegum family member 1)
- ACSL5 (acyl-CoA synthetase long chain family member 5)
- AHNAK (AHNAK nucleoprotein)
- AMZ2 (archaelysin family metallopeptidase 2)
- ANKRA2 (ankyrin repeat family A member 2)
- APOC4 (apolipoprotein C4)
- ARHGAP28 (Rho GTPase activating protein 28)
- ASGR2 (asialoglycoprotein receptor 2)
- ATP2A3 (ATPase sarcoplasmic/endoplasmic reticulum Ca2+ transporting 3)
- ATP4A (ATPase H+/K+ transporting subunit alpha)
- ATRN (attractin)
- ATRX (ATRX chromatin remodeler)
- BATF (basic leucine zipper ATF-like transcription factor)
- BBS4 (Bardet-Biedl syndrome 4)
- BCAT1 (branched chain amino acid transaminase 1)
- BRF2 (BRF2 general transcription factor IIIB subunit)
- CA12 (carbonic anhydrase 12)
- CADM4 (cell adhesion molecule 4)
- CALR (calreticulin)
- CASP10 (caspase 10)
- CBFA2T2 (CBFA2/RUNX1 partner transcriptional co-repressor 2)
- CCL5 (C-C motif chemokine ligand 5)
- CCND3 (cyclin D3)
- CCZ1 (CCZ1 vacuolar protein trafficking and biogenesis associated)
- CIB2 (calcium and integrin binding family member 2)
- COPZ2 (coat protein complex I subunit zeta 2)
- CREBL2 (cAMP responsive element binding protein like 2)
- CTRB2 (chymotrypsinogen B2)
- DDX3Y (DEAD-box helicase 3 Y-linked)
- DEPDC5 (DEP domain containing 5, GATOR1 subcomplex subunit)
- DKC1 (dyskerin pseudouridine synthase 1)
- DNAJC1 (DnaJ heat shock protein family (Hsp40) member C1)
- DOCK2 (dedicator of cytokinesis 2)
- DSG2 (desmoglein 2)
- EED (embryonic ectoderm development)
- EHD2 (EH domain containing 2)
- EHMT1 (euchromatic histone lysine methyltransferase 1)
- ESRRA (estrogen related receptor alpha)
- ETV5 (ETS variant transcription factor 5)
- FKBP4 (FKBP prolyl isomerase 4)
- H4C4 (H4 clustered histone 4)
- HADHA (hydroxyacyl-CoA dehydrogenase trifunctional multienzyme complex subunit alpha)
- HOXA11 (homeobox A11)
- IFT81 (intraflagellar transport 81)
- LPGAT1 (lysophosphatidylglycerol acyltransferase 1)
- MYDGF (myeloid derived growth factor)
- NUDT21 (nudix hydrolase 21)
- PRKCD (protein kinase C delta)
- SLC1A4 (solute carrier family 1 member 4)
- STAMBP (STAM binding protein)
- UBR7 (ubiquitin protein ligase E3 component n-recognin 7)
